Organism: Homo sapiens
Source: Enrichr library RNAseq Automatic GEO Signatures Human
Set type: genes differentially expressed between conditions of a GEO RNA-seq study

Up-regulated or higher (250):
ABCG1, ABLIM2, AC004381.6, AC006116.20, ADAMTS14, ADAMTS2, ADCY1, AHNAK2, AKR1E2, AL031664.1, ANK1, ANXA2R, AP000304.12, ARHGAP31, ARHGEF39, ARHGEF4, ARK2C, ARL9, ARNT2, ASRGL1, ATP11A, ATP2B2, ATP8B3, AURKB, BAHCC1,
BEAN1, BIK, C14orf132, C14orf93, C1QL1, C1QTNF1, C21orf58, CA14, CABLES2, CACNG3, CALB2, CASP16P, CBFA2T3, CCDC74B, CDC25C, CDCA3, CDCA5, CDCA7, CDKN2C, CECR2, CENPA, CFC1, CHAF1A, CHDH, CHEK2,
CIT, CLCNKA, CLEC2A, CLUL1, COL11A2, COL23A1, CREB3L4, CRTAC1, CTD-2206N4.4, CTD-2666L21.1, CYP27A1, DBF4B, DCST2, DDX11, DENND2A, DERL3, DGAT2, DNAH2, E2F1, E2F2, EBF2, ECEL1, EEPD1, EFS, EID3,
ELFN1, ELMO1, ERFE, ESPL1, FAAH, FAM110A, FAM149A, FANCA, FBF1, FOXF1, FOXF2, FOXL2, FOXL2NB, FOXRED2, FRAT1, FZD1, GDPD3, GINS4, GOLGA2P7, GOLGA7B, GPR39, GPX7, GRAP2, GRM2, GSE1,
HCG27, HHAT, HOXB13, HPR, HTRA1, IFITM10, IGDCC4, IGFBPL1, INCENP, IQGAP3, JAKMIP3, KCNAB2, KCNJ5, KHDRBS2, KIAA1328, KIF18B, KIF24, KIF2C, KLRF2, KRT18P34, LBH, LCN9, LHX1, LRRC37A11P, LRRC74BNL,
MAML3, MAN1C1, MAN2A2, MARCHF11, MIDEAS, MT-ND6, MTCO1P12, MXD3, NCAPH, NEO1, NFATC1, NMNAT3, NPAP1, NRG2, OLFM1, OPRL1, PALD1, PASK, PCARE, PCDHAC2, PCDHGB7, PCDHGC4, PGA4, PGA5, PGM5P2,
PHF21B, PIF1, PIGZ, PITX2, PLA2G4F, PLCB2, PODN, POLE, PRAC2, PRAME, PRELID2, PRIMA1, PRMT8, PROCA1, PSRC1, PTGR3, PTPN18, PXYLP1, RAPGEFL1, RASL10A, RASSF10, RCCD1, RDM1, RIMKLA, RMI2,
RNF144A, RP11-12A20.4, RP11-231P20.2, RP11-291L22.9, RP11-844P9.2, RP4-740C4.5, RPL23AP53, RPP25, RTN4RL1, SALL3, SCNN1D, SEMA3G, SEMA6A, SEPTIN3, SH3PXD2A, SHISAL1, SLC1A4, SLC28A3, SLC7A3, SMOC1, SNCAIP, SORCS2, SOX13, SOX3, SP8,
SPAG4, SPC24, SPDYE11, SPDYE9, SPIRE2, SPON1, SRD5A3, SSX5, SSXP10, ST8SIA5, ST8SIA6, STAC, SVEP1, SYT7, TBX1, TBX10, TIMELESS, TLE3, TLX1, TMEM107, TMEM121B, TMEM44, TMEM72, TNFRSF11A, TRAIP,
TRANK1, TSHZ1, TSPAN11, TSPYL3, TTYH2, TUBBP5, UBE2QL1, UNCX, UPB1, VANGL2, VEGFC, VEGFD, WDR90, WNK1, WSCD1, XKR5, YPEL1, YPEL3, ZFHX3, ZIC1, ZIC2, ZIC3, ZIC4, ZIC5, ZNF395

Down-regulated or lower (250):
AARD, ABRA, AC027612.6, AC093616.4, ACOT12, ACOT9, ACTA1, ACTR3, ADGRF5, ADH5, ALKBH3, ALPK3, ANGPT1, ANGPTL7, ANKRD1, ANXA1, ANXA2, ANXA3, AOPEP, AQP4, ARHGAP18, ARMCX2, ARPC5, ASB5, ATP6V1E1,
ATP6V1G1, B3GNT2, BBS9, BRINP3, BTN2A1, C12orf75, C5orf46, C8orf88, CACNA1S, CALD1, CASQ2, CC2D2A, CCDC152, CCDC68, CCT2, CCT5, CD74, CDC123, CNOT11, COG5, COL5A2, COL8A2, COMT, COX20, CPS1,
CREG1, CRYZ, CSRP1, CSRP3, CTSF, CYP2J2, DBNDD1, DIRAS2, DMD, DNAJC12, DPP4, DRC11, DRC4, DSTN, EBNA1BP2, ECT2L, EFHD1, EHHADH, ENAM, EPHA4, EPHX4, ERICH5, F7, FAM114A1, FAM177A1,
FILIP1L, FLT1, FMN1, FRG1, FYN, GBE1, GFY, GLRX, GLRX2, GLT1D1, GPATCH4, GRPEL1, GSTT2, GSTT2B, H2BC18, HAPLN1, HBEGF, HJV, HNMT, HNRNPA1P66, HSPB2, IAH1, IFRD1, IGSF10, IP6K3,
IRAG1, ITGA4, JAKMIP2, KCNK13, KCNMB2, KIF5A, KIFAP3, LDOC1, LLNLR-285B5.1, LLPH, LMCD1, LOX, LRRC49, LRRC61, LSMEM1, LUM, LURAP1L, MAP3K13, MATCAP2, MCEMP1, ME1, MEGF10, MEGF9, MLLT11, MMP10,
MORF4L2, MRPL3, MRPL47, MSMO1, MYH11, MYL12A, MYL12B, MYL2, MYO7B, MYOF, MYOZ2, NNMT, NOL4, NOL7, NPY6RP, NQO1, NRIP3, NT5DC3, NTM, OGFOD1, PALM3, PAPSS1, PCDHB17P, PCDHGA7, PCDHGB5,
PCGF5, PDCL3, PDHB, PGR, PGRMC2, PIGB, PIGBOS1, PKIB, PLCXD2, PLD6, PLEKHG7, PLS3, POMP, POP1, PPA1, PPFIBP1, PPP2R2B, PSMC1, PSMC1P1, PSMD1, PSMD14, PSMD7, PTS, QPCT, RAB9A,
RAI14, RASGRF2, REXO2, RFTN1, RGN, RGS4, RND3, RP11-366M4.11, RP11-512M8.5, RP11-536P16.5, RP11-863K10.4, RPL36AL, S100A11, SBDS, SBDSP1, SCHIP1, SCN10A, SEC11C, SELPLG, SEMA3E, SERPINB2, SERPINB7, SERPINE1, SH3BGR, SH3BGRL,
SH3GLB1, SHROOM4, SIPA1L1, SLC15A4, SLC25A43, SLC27A6, SNAP91, SNCA, SNRPA1, SPATA19, SPP1, STAT4, STK38L, SULT1E1, SYNM, SYT11, SYTL2, TARS1, TCEAL7, TERF2IP, TGFBI, TIMM17A, TM2D2, TMEM43, TMEM71,
TPM4, TPPP3, TRIM14, TRIM4, TRIM55, TRIM61, TRPC4, TRPV2, TSLIG3A, TUBB4A, TWIST1, TXNRD2, TYRP1, TYW1B, UBLCP1, UCHL1, UCHL3, UGT2B24P, VAT1L, WWC1, XRCC4, ZBED10P, ZNF132, ZNF558, ZNF562

Set: Isogenic Ips Rbm20 Created GSE113947 1
Study: GSE113947
